Organism: Homo sapiens
Source: Enrichr library LINCS L1000 Chem Pert
Set type: genes differentially expressed after treatment with a drug or compound
Resource: https://clue.io/

Up-regulated or higher (66):
- AAK1 (AP2 associated kinase 1)
- ABI2 (abl interactor 2)
- ACBD3 (acyl-CoA binding domain containing 3)
- ADGRE5 (adhesion G protein-coupled receptor E5)
- AHCYL2 (adenosylhomocysteinase like 2)
- AKAP13 (A-kinase anchoring protein 13)
- ALG8 (ALG8 alpha-1,3-glucosyltransferase)
- AMPD1 (adenosine monophosphate deaminase 1)
- ANK1 (ankyrin 1)
- APMAP (adipocyte plasma membrane associated protein)
- ASGR2 (asialoglycoprotein receptor 2)
- ATP6V0A1 (ATPase H+ transporting V0 subunit a1)
- BAX (BCL2 associated X, apoptosis regulator)
- BAZ2A (bromodomain adjacent to zinc finger domain 2A)
- BIRC2 (baculoviral IAP repeat containing 2)
- C11orf71 (chromosome 11 open reading frame 71)
- CALCRL (calcitonin receptor like receptor)
- CATSPERG (catsper channel auxiliary subunit gamma)
- CCDC40 (coiled-coil domain 40 molecular ruler complex subunit)
- CCND1 (cyclin D1)
- CDC14A (cell division cycle 14A)
- CDC14B (cell division cycle 14B)
- CETN1 (centrin 1)
- CFH (complement factor H)
- CLCN7 (Cl-/H+ antiporter 7)
- CLEC4A (C-type lectin domain family 4 member A)
- CLOCK (clock circadian regulator)
- CMAS (cytidine monophosphate N-acetylneuraminic acid synthetase)
- CNOT6 (CCR4-NOT transcription complex subunit 6)
- COCH (cochlin)
- COL11A2 (collagen type XI alpha 2 chain)
- COPS7B (COP9 signalosome subunit 7B)
- COPS8 (COP9 signalosome subunit 8)
- CRCT1 (cysteine rich C-terminal 1)
- DGKD (diacylglycerol kinase delta)
- DMAC2 (distal membrane arm assembly component 2)
- EAF2 (ELL associated factor 2)
- FZD9 (frizzled class receptor 9)
- HBB (hemoglobin subunit beta)
- HLA-DRA (major histocompatibility complex, class II, DR alpha)
- HNRNPA3 (heterogeneous nuclear ribonucleoprotein A3)
- HUNK (hormonally up-regulated Neu-associated kinase)
- HUS1 (HUS1 checkpoint clamp component)
- IDH3G (isocitrate dehydrogenase (NAD(+)) 3 non-catalytic subunit gamma)
- JUN (Jun proto-oncogene, AP-1 transcription factor subunit)
- KIF15 (kinesin family member 15)
- LINC00588 (long independently transcribed non-coding RNA 588)
- NOX4 (NADPH oxidase 4)
- NRXN3 (neurexin 3)
- OGFOD1 (2-oxoglutarate and iron dependent oxygenase domain containing 1)
- PCM1 (pericentriolar material 1)
- PKP3 (plakophilin 3)
- POU3F2 (POU class 3 homeobox 2)
- PPFIBP2 (PPFIB scaffold protein 2)
- PPIA (peptidylprolyl isomerase A)
- PTPN21 (protein tyrosine phosphatase non-receptor type 21)
- PVR (PVR cell adhesion molecule)
- SKP1 (S-phase kinase associated protein 1)
- TALDO1 (transaldolase 1)
- TAOK2 (TAO kinase 2)
- TAX1BP1 (Tax1 binding protein 1)
- TCF12 (transcription factor 12)
- TLL2 (tolloid like 2)
- UCP3 (uncoupling protein 3)
- ZWILCH (zwilch kinetochore protein)
- ZWINT (ZW10 interacting kinetochore protein)

Down-regulated or lower (134):
- ABCE1 (ATP binding cassette subfamily E member 1)
- ABHD2 (abhydrolase domain containing 2, acylglycerol lipase)
- ADRA1A (adrenoceptor alpha 1A)
- AHNAK (AHNAK nucleoprotein)
- AKR1C1 (aldo-keto reductase family 1 member C1)
- ALX3 (ALX homeobox 3)
- AOX1 (aldehyde oxidase 1)
- APBB2 (amyloid beta precursor protein binding family B member 2)
- APEH (acylaminoacyl-peptide hydrolase)
- AQP1 (aquaporin 1 (Colton blood group))
- ARAP2 (ArfGAP with RhoGAP domain, ankyrin repeat and PH domain 2)
- ASB4 (ankyrin repeat and SOCS box containing 4)
- ASF1B (anti-silencing function 1B histone chaperone)
- ATP2B2 (ATPase plasma membrane Ca2+ transporting 2)
- ATP2C1 (ATPase secretory pathway Ca2+ transporting 1)
- ATP6V1E1 (ATPase H+ transporting V1 subunit E1)
- ATXN10 (ataxin 10)
- B3GALT1 (beta-1,3-galactosyltransferase 1)
- BAHCC1 (BAH domain and coiled-coil containing 1)
- BNC2 (basonuclin zinc finger protein 2)
- CACNA1I (calcium voltage-gated channel subunit alpha1 I)
- CAPN2 (calpain 2)
- CASP3 (caspase 3)
- CCL5 (C-C motif chemokine ligand 5)
- CCP110 (centriolar coiled-coil protein 110)
- CDK17 (cyclin dependent kinase 17)
- CEACAM5 (CEA cell adhesion molecule 5)
- CEP57 (centrosomal protein 57)
- CHD3 (chromodomain helicase DNA binding protein 3)
- CRISP3 (cysteine rich secretory protein 3)
- CYP3A43 (cytochrome P450 family 3 subfamily A member 43)
- DNAH9 (dynein axonemal heavy chain 9)
- DNAJC9 (DnaJ heat shock protein family (Hsp40) member C9)
- DPP6 (dipeptidyl peptidase like 6)
- DSP (desmoplakin)
- DTNA (dystrobrevin alpha)
- EDA2R (ectodysplasin A2 receptor)
- EHD1 (EH domain containing 1)
- EHMT1 (euchromatic histone lysine methyltransferase 1)
- ELK4 (ETS transcription factor ELK4)
- ERC2 (ELKS/RAB6-interacting/CAST family member 2)
- FXYD7 (FXYD domain containing ion transport regulator 7)
- GABRR2 (gamma-aminobutyric acid type A receptor subunit rho2)
- GATA3 (GATA binding protein 3)
- GPR65 (G protein-coupled receptor 65)
- HAVCR1 (hepatitis A virus cellular receptor 1)
- HLA-DRA (major histocompatibility complex, class II, DR alpha)
- HSPA8 (heat shock protein family A (Hsp70) member 8)
- IFNA2 (interferon alpha 2)
- IFT122 (intraflagellar transport 122)
- IGF2R (insulin like growth factor 2 receptor)
- IL16 (interleukin 16)
- ITGA2B (integrin subunit alpha 2b)
- JPT2 (Jupiter microtubule associated homolog 2)
- KCND3 (potassium voltage-gated channel subfamily D member 3)
- METTL4 (methyltransferase 4, N6-adenosine)
- NALF2 (NALCN channel auxiliary factor 2)
- NGRN (neugrin, neurite outgrowth associated)
- NOC2L (NOC2 like nucleolar associated transcriptional repressor)
- NQO2 (N-ribosyldihydronicotinamide:quinone dehydrogenase 2)
- OPLAH (5-oxoprolinase, ATP-hydrolysing)
- PCM1 (pericentriolar material 1)
- PKLR (pyruvate kinase L/R)
- PLOD2 (procollagen-lysine,2-oxoglutarate 5-dioxygenase 2)
- PLP1 (proteolipid protein 1)
- PLS3 (plastin 3)
- PLSCR2 (phospholipid scramblase 2)
- PLSCR4 (phospholipid scramblase 4)
- PLTP (phospholipid transfer protein)
- PLVAP (plasmalemma vesicle associated protein)
- PLXDC1 (plexin domain containing 1)
- PLXNA1 (plexin A1)
- PLXNB1 (plexin B1)
- PODXL (podocalyxin like)
- POLD4 (DNA polymerase delta 4, accessory subunit)
- POLG2 (DNA polymerase gamma 2, accessory subunit)
- POLR1HASP (POLR1H antisense, pseudogene)
- POLR2J (RNA polymerase II subunit J)
- POLR3F (RNA polymerase III subunit F)
- POP5 (POP5 ribonuclease P/MRP subunit)
- PPP1R14B (protein phosphatase 1 regulatory inhibitor subunit 14B)
- PROS1 (protein S)
- RECK (reversion inducing cysteine rich protein with kazal motifs)
- RFPL2 (ret finger protein like 2)
- RFX1 (regulatory factor X1)
- RFX5 (regulatory factor X5)
- RGS5 (regulator of G protein signaling 5)
- RIMS2 (regulating synaptic membrane exocytosis 2)
- RNASEH2A (ribonuclease H2 subunit A)
- RPAP1 (RNA polymerase II associated protein 1)
- RPL18 (ribosomal protein L18)
- RPL31 (ribosomal protein L31)
- SERPINB13 (serpin family B member 13)
- SERPINB3 (serpin family B member 3)
- SH3BP5 (SH3 domain binding protein 5)
- SIKE1 (suppressor of IKBKE 1)
- SLC22A1 (solute carrier family 22 member 1)
- SLC22A5 (solute carrier family 22 member 5)
- SLC29A1 (solute carrier family 29 member 1 (Augustine blood group))
- SLC30A10 (solute carrier family 30 member 10)
- SLC35E2A (solute carrier family 35 member E2A (pseudogene))
- SLC38A6 (solute carrier family 38 member 6)
- SLC38A7 (solute carrier family 38 member 7)
- SLC3A2 (solute carrier family 3 member 2)
- SMNDC1 (survival motor neuron domain containing 1)
- SNAPC3 (small nuclear RNA activating complex polypeptide 3)
- SOD2 (superoxide dismutase 2)
- SOX11 (SRY-box transcription factor 11)
- SPINK2 (serine peptidase inhibitor Kazal type 2)
- SPN (sialophorin)
- SPPL2B (signal peptide peptidase like 2B)
- SQLE (squalene epoxidase)
- SRC (SRC proto-oncogene, non-receptor tyrosine kinase)
- SRGN (serglycin)
- SRPK3 (SRSF protein kinase 3)
- SSTR3 (somatostatin receptor 3)
- TAFAZZIN (tafazzin, phospholipid-lysophospholipid transacylase)
- TGM1 (transglutaminase 1)
- TLE1 (TLE family member 1, transcriptional corepressor)
- USP14 (ubiquitin specific peptidase 14)
- VEGFA (vascular endothelial growth factor A)
- ZNF443 (zinc finger protein 443)
- ZNF839 (zinc finger protein 839)
- ZNF84 (zinc finger protein 84)
- ZNF93 (zinc finger protein 93)
- ZNHIT1 (zinc finger HIT-type containing 1)
- ZNRF4 (zinc and ring finger 4)
- ZP2 (zona pellucida glycoprotein 2)
- ZPBP (zona pellucida binding protein)
- ZRSR2 (zinc finger CCCH-type, RNA binding motif and serine/arginine rich 2)
- ZSCAN12 (zinc finger and SCAN domain containing 12)
- ZSCAN16 (zinc finger and SCAN domain containing 16)
- ZYX (zyxin)
- ZZEF1 (zinc finger ZZ-type and EF-hand domain containing 1)

Gene list: CPC006 DV90 6H-tg101348-11.1
